Organism: Homo sapiens
Source: Enrichr library LINCS L1000 Chem Pert
Set type: genes differentially expressed after treatment with a drug or compound
Resource: https://clue.io/

Up-regulated or higher (110):
CSF1R, CFB, H1-2, SLC34A2, PGGHG, RGS1, MVP, REEP1, PTN, TF, SOD2, CES1, PRKAR2B, SELENBP1, C1RL, IL1R1, TNFAIP2, EFNA1, LCN2, SCD, CEBPD, KRCC1, AIF1, PDZD2, SPTSSA,
MSMO1, DEPP1, AMACR, UBA7, SQLE, TNFSF13, H2BC5, FAM13A, S100A8, GLRX, PI3, ABCC6, RASSF4, KCNJ2, MUC1, NUPR1, GNAI1, LSS, NEAT1, KLHDC2, DACH1, LRIG1, CXCL3, HMGCS1, CFTR,
BCL6, LZTFL1, CLGN, KDM3A, LAPTM5, HNMT, INSIG1, PLAAT4, CASP1, S100A9, CCL20, SCNN1A, IFITM1, GBP2, TNFSF10, ADH1C, H2AC6, UCP2, WFDC2, CREG1, ALDH3A2, CHL1, TSC22D3, SLPI, HSD17B11,
CFI, SRGN, HP, AAMDC, LTF, SELENOP, ACLY, ALDH2, DPP4, SYBU, FADS2, PECR, CHN2, SULT1A1, RARRES1, HCLS1, VAV3, H2BC21, C3, FDFT1, RCBTB2, PIK3R3, CXCL2, SAMSN1, TMT1A,
CLU, GLUL, CA12, EPHX1, PLEKHB1, MECOM, PDZK1IP1, CHI3L1, PYCARD, CP

Down-regulated or lower (78):
AEBP1, AKAP12, AKR1B1, ALDH1A3, AMIGO2, ANXA3, AREG, AXL, BNIP3, CA2, CAV1, CAVIN1, CCN1, CCND1, CCNE1, CDC25A, COL4A2, COTL1, CRIM1, CST7, DKK1, DLX2, DUSP4, DUSP5, EPHA2,
FGFR3, FHL2, FLNA, FOSL1, G0S2, GATA3, GDF15, GPRC5A, HOXC6, HS3ST1, ID1, IER3, IGFBP7, INHBA, ITGA6, ITGB5, KLRB1, LDHB, LGALS1, MAFF, MAPK13, MICAL2, MYBL1, MYBL2, MYOF,
NT5E, NXN, PDLIM2, PHLDA1, PHLDA2, PLAU, PNP, PRSS23, RANBP1, RHOBTB3, SERPINE2, SFRP1, SIK1, SMURF2, SNAP25, SRPX, STAP1, TGFA, TLCD3A, TMPRSS11E, TPM1, TPM2, TSPAN4, TUBB, TUBB2A,
TUBB3, TUBB6, TYMS

Gene list: LJP006 BT20 24H-saracatinib-10
